Set: LJI308_SNU-1
Species: Homo sapiens
Database: Harmonizome dataset Tahoe Therapeutics Tahoe 100M Perturbation Atlas
Description: LJI308 perturbation in SNU-1 cell line (Tahoe Therapeutics)
Set type: drug perturbation
Association: gene-drug perturbation associations by differential expression of gene following drug perturbation
Measurement: gene expression by RNA-seq

Increased expression (100):
AHNAK HNRNPA2B1 PDE4D PRELID2 RPL4 CAMTA1 VCL LDHA PCBP2 APLP2 NPM1 DSCAM APP ENO1 HSPA5 EIF4A2 KMT2C PGK1 TJP1 NCEH1 RPS3 HNRNPA1 RPS8 DYNC1H1 SPTBN1
MYL6 PPP1R15A HDAC9 RBM39 EXT1 ATRX ZNF608 INTS6 EML4 IGF1R SFPQ SPTAN1 B2M TNKS MBD5 CTNNA1 RPL3 PDGFC RACK1 ZFAND3 NQO1 PUM1 EZR SAMD4A PPP6R3
ASPH USP9X NIPBL RPL23 RPLP0 UBR4 RAD51B NFE2L2 CTBP2 CREBBP VIM TACC2 NCOA3 FTL RNF213 NAV2 MSI2 PARP14 RPL26 NDRG1 GARS1 HNRNPH1 EGFR CANX IMMP2L
SFTPA2 ATP2A2 TOP2B ARL6IP1 USP47 TBC1D22A EEF1G SMYD3 DDIT3 GFPT1 RPS4Y1 TRA2A RAB1A FHIT EIF4G2 BRD2 LUC7L3 ZNF217 ANKRD17 ERBIN RPL31 RPL7 IFI16 GBE1 HERPUD1

Decreased expression (100):
GAPDH, PTMA, B3GALT1, PDE4B, CCND1, CITED2, RBMS3, BMP10, MKI67, MTHFD1L, EVI5, RPL35A, DPYD, ENOX1, BMP2K, INPP4B, HSPB1, EEF2, CPED1, ADAM10, KHDRBS1, RPS6, HSPH1, CALM2, HSPD1,
DGKH, PFN1, RHOA, TMSB4X, TPM4, TXNIP, CAMKMT, RPL34, NUCKS1, TMEM158, NBEA, PHLDA1, MYL12B, EIF1, NPAS2, HNRNPD, ONECUT2, IFIT2, PLXNA2, TNFRSF11B, LOXL3, CRPPA, ASH1L, EPS8, TOB1,
TASOR2, VDAC1, PKM, MAP1LC3B, DLG1, TCF12, ENO2, ABCC4, ITGA10, SEPTIN11, KPNB1, MAP3K2, PA2G4, NMD3, PLCE1, PRKDC, GPHN, HDGFL3, NFIX, MINDY2, RSL1D1, ASTN2, USP3, LMAN1, ADNP,
KIF2A, DHX9, RPS23, N4BP2L2, SCMH1, DIAPH3, SHC1, SLC1A3, TPT1, GCLM, DHX15, ERO1A, DUSP4, PPM1L, ACTG1, GOLGA4, S100A4, EFL1, ZDHHC20, SHLD2, SPRY4, MYO5A, FMN1, PAICS, NEBL
